# Plicamycin_NCI-H596

Organism: Homo sapiens
Source: Harmonizome dataset Tahoe Therapeutics Tahoe 100M Perturbation Atlas
Set type: drug perturbation
Association: gene-drug perturbation associations by differential expression of gene following drug perturbation
Measurement: gene expression by RNA-seq

Plicamycin perturbation in NCI-H596 cell line (Tahoe Therapeutics)

Increased expression (88):
- GBE1 (1,4-alpha-glucan branching enzyme 1)
- PSD3 (pleckstrin and Sec7 domain containing 3)
- KMT2C (lysine methyltransferase 2C)
- AKAP12 (A-kinase anchoring protein 12)
- GPC6 (glypican 6)
- TRIO (trio Rho guanine nucleotide exchange factor)
- KANSL1 (KAT8 regulatory NSL complex subunit 1)
- EFNA5 (ephrin A5)
- FNDC3B (fibronectin type III domain containing 3B)
- RLF (RLF zinc finger)
- ITCH (itchy E3 ubiquitin protein ligase)
- RNF145 (ring finger protein 145)
- MEF2A (myocyte enhancer factor 2A)
- BTBD9 (BTB domain containing 9)
- NAMPT (nicotinamide phosphoribosyltransferase)
- GPRC5A (G protein-coupled receptor class C group 5 member A)
- PCBP2 (poly(rC) binding protein 2)
- YWHAZ (tyrosine 3-monooxygenase/tryptophan 5-monooxygenase activation protein zeta)
- ARHGAP5 (Rho GTPase activating protein 5)
- ARB2A (ARB2 cotranscriptional regulator A)
- SBF2 (SET binding factor 2)
- CCNY (cyclin Y)
- CSNK1A1 (casein kinase 1 alpha 1)
- ELL2 (elongation factor for RNA polymerase II 2)
- LRRFIP1 (LRR binding FLII interacting protein 1)
- SEC31A (SEC31 homolog A, COPII component)
- EGFR (epidermal growth factor receptor)
- KMT2E (lysine methyltransferase 2E (inactive))
- NCOR1 (nuclear receptor corepressor 1)
- NPAS2 (neuronal PAS domain protein 2)
- SMG1 (SMG1 nonsense mediated mRNA decay associated PI3K related kinase)
- AGAP1 (ArfGAP with GTPase domain, ankyrin repeat and PH domain 1)
- PDE10A (phosphodiesterase 10A)
- ZCCHC7 (zinc finger CCHC-type containing 7)
- KTN1 (kinectin 1)
- CTBP2 (C-terminal binding protein 2)
- CTNNA1 (catenin alpha 1)
- GRB10 (growth factor receptor bound protein 10)
- P4HA1 (prolyl 4-hydroxylase subunit alpha 1)
- FAF1 (Fas associated factor 1)
- RERE (arginine-glutamic acid dipeptide repeats)
- EIF3A (eukaryotic translation initiation factor 3 subunit A)
- DST (dystonin)
- MMAB (metabolism of cobalamin associated B)
- LRBA (LPS responsive beige-like anchor protein)
- RORA (RAR related orphan receptor A)
- ARID4B (AT-rich interaction domain 4B)
- NFAT5 (nuclear factor of activated T cells 5)
- SERPINE2 (serpin family E member 2)
- DLG1 (discs large MAGUK scaffold protein 1)
- ERO1A (endoplasmic reticulum oxidoreductase 1 alpha)
- NPEPPS (aminopeptidase puromycin sensitive)
- BIRC6 (baculoviral IAP repeat containing 6)
- NDRG1 (N-myc downstream regulated 1)
- TBC1D22A (TBC1 domain family member 22A)
- MAP3K2 (mitogen-activated protein kinase kinase kinase 2)
- GOLGA4 (golgin A4)
- ERRFI1 (ERBB receptor feedback inhibitor 1)
- ANKRD17 (ankyrin repeat domain 17)
- FRMD4A (FERM domain containing 4A)
- SEPTIN7 (septin 7)
- IMMP2L (inner mitochondrial membrane peptidase subunit 2)
- UBR5 (ubiquitin protein ligase E3 component n-recognin 5)
- TXNRD1 (thioredoxin reductase 1)
- RBPJ (recombination signal binding protein for immunoglobulin kappa J region)
- RASSF8 (Ras association domain family member 8)
- JMJD1C (jumonji domain containing 1C)
- USP34 (ubiquitin specific peptidase 34)
- HSP90B1 (heat shock protein 90 beta family member 1)
- RPL11 (ribosomal protein L11)
- ZFAND3 (zinc finger AN1-type containing 3)
- EZR (ezrin)
- TPM4 (tropomyosin 4)
- BBX (BBX high mobility group box domain containing)
- HSPA5 (heat shock protein family A (Hsp70) member 5)
- XRN2 (5'-3' exoribonuclease 2)
- ANKRD12 (ankyrin repeat domain 12)
- EPS8 (EGFR pathway substrate 8, signaling adaptor)
- PLCB1 (phospholipase C beta 1)
- GNPDA1 (glucosamine-6-phosphate deaminase 1)
- MED13L (mediator complex subunit 13L)
- MYCBP2 (MYC binding protein 2)
- WAC (WW domain containing adaptor with coiled-coil)
- HSP90AB1 (heat shock protein 90 alpha family class B member 1)
- PPP2R2A (protein phosphatase 2 regulatory subunit Balpha)
- ENO1 (enolase 1)
- ANXA2 (annexin A2)
- PTK2 (protein tyrosine kinase 2)

Decreased expression (98):
GAPDH, VIM, FN1, TPT1, TMSB10, EXT1, RPS6, PABPC1, RPL35A, LOC102724023, PTMA, HMGA2, RAB2A, DCBLD2, RPLP1, CALR, NKD1, SP100, RTN4, RPL12, LRP1B, IFIT2, HDLBP, PPFIA1, RACK1,
RBM25, SLC2A3, VCL, STC1, ARID1B, B2M, PEG10, BHLHE40, EEF2, EIF1, FTL, ATP11A, MORF4L2, MT2A, NALF1, ATXN1, SLC38A2, HNRNPH1, MED13, TXNIP, ZNF292, KIF5B, RNF213, CXCL8, PRKCA,
ASPH, RPLP0, SGIP1, ITGB1, ATF6, RPS24, RPL37, RPS8, PRRC2C, ZBTB20, NIPBL, RPL26, MYO1E, HERC4, CADM2, RPS27A, PHF3, FNDC3A, PGK1, CCNI, DSCAM, SPAG9, SETD5, LMNA, TNKS,
ARRDC3, UBE2D3, RBM39, SPTBN1, CANX, MAML3, TAOK1, TAS2R14, ZSWIM6, PPP3CA, PDE4D, RABGEF1, ADARB2, GOLGB1, GMDS, ADAMTS6, RPLP2, STAT1, SEMA3D, CD55, PARD3, HSP90AA1, MACF1
